CPC013 PC3 24H-BRD-K19166598-10.0
Homo sapiens, Enrichr library LINCS L1000 Chem Pert

Set type: genes differentially expressed after treatment with a drug or compound
Resource: https://clue.io/

Up-regulated or higher (54):
- ESR1 (estrogen receptor 1)
- CORO2B (coronin 2B)
- CHRNA9 (cholinergic receptor nicotinic alpha 9 subunit)
- CORT (cortistatin)
- ADCY2 (adenylate cyclase 2)
- EMC7 (ER membrane protein complex subunit 7)
- NOSIP (nitric oxide synthase interacting protein)
- EIF1AX (eukaryotic translation initiation factor 1A X-linked)
- DNMT3L (DNA methyltransferase 3 like)
- SNCA (synuclein alpha)
- NOS3 (nitric oxide synthase 3)
- BCL10 (BCL10 immune signaling adaptor)
- PTK2B (protein tyrosine kinase 2 beta)
- ATP1A1 (ATPase Na+/K+ transporting subunit alpha 1)
- PPP2R3C (protein phosphatase 2 regulatory subunit B''gamma)
- PHKB (phosphorylase kinase regulatory subunit beta)
- FOXRED2 (FAD dependent oxidoreductase domain containing 2)
- VWA7 (von Willebrand factor A domain containing 7)
- EHD1 (EH domain containing 1)
- APEH (acylaminoacyl-peptide hydrolase)
- HNF4G (hepatocyte nuclear factor 4 gamma)
- DPM2 (dolichyl-phosphate mannosyltransferase subunit 2, regulatory)
- ACO2 (aconitase 2)
- ZC3H7B (zinc finger CCCH-type containing 7B)
- ZNHIT2 (zinc finger HIT-type containing 2)
- CERS4 (ceramide synthase 4)
- AMT (aminomethyltransferase)
- CASP6 (caspase 6)
- MPIG6B (megakaryocyte and platelet inhibitory receptor G6b)
- AMDHD2 (amidohydrolase domain containing 2)
- VAV3 (vav guanine nucleotide exchange factor 3)
- ATP11A (ATPase phospholipid transporting 11A)
- POLD4 (DNA polymerase delta 4, accessory subunit)
- CIB2 (calcium and integrin binding family member 2)
- BCR (BCR activator of RhoGEF and GTPase)
- IFNA2 (interferon alpha 2)
- HIGD1B (HIG1 hypoxia inducible domain family member 1B)
- AKR1C2 (aldo-keto reductase family 1 member C2)
- HSD17B11 (hydroxysteroid 17-beta dehydrogenase 11)
- WDR26 (WD repeat domain 26)
- CDHR1 (cadherin related family member 1)
- KIF5C (kinesin family member 5C)
- C5 (complement C5)
- CHN1 (chimerin 1)
- SYK (spleen associated tyrosine kinase)
- CLDN7 (claudin 7)
- CAT (catalase)
- PUDP (pseudouridine 5'-phosphatase)
- RHOV (ras homolog family member V)
- ANP32A (acidic nuclear phosphoprotein 32 family member A)
- ABHD2 (abhydrolase domain containing 2, acylglycerol lipase)
- AMZ2 (archaelysin family metallopeptidase 2)
- EDA (ectodysplasin A)
- CCR9 (C-C motif chemokine receptor 9)

Down-regulated or lower (30):
NR4A2, MPP3, GABRR2, H2AC4, CACNG2, CDHR5, CNPY2, BCAR3, CTSE, AMH, ATP8B4, ID4, HUNK, PTMA, ADAM5, AXIN1, ALDOA, CDC16, NENF, CLEC1B, GZMK, CACNG1, IQSEC3, WASF3, DTX2,
COX5B, AMD1, H2AC6, LINC01565, FLAD1
